# 6hr ethambutol

Organism: Rattus norvegicus
Source: Enrichr library TG GATES 2020
Set type: genes differentially expressed in rat or human cells and tissues after a compound
Resource: https://toxico.nibiohn.go.jp/english/

Genes (153):
Dtx4, Adap2, Slc25a32, Tbc1d14, Lysmd2, Ankrd33b, Bcl2l11, Slc35e3, E2f5, Stac3, Edem1, Ddx31, Creg1, Lrrn4, Fam13a, Tom1l2, Acaca, Rchy1, Maff, Crebrf, Nr0b2, Nol8, Mbnl2, Slc2a1, Rnf152,
Hmgcr, Nupr1, Mlh1, Psat1, Ip6k2, Klf9, ALDR5, Prkab1, Usp2, Klf15, Slc34a2, Cux2, Nfe2l2, Srxn1, Hes6, Ugt2b1, Rhobtb1, Parp16, Fasn, Arl4a, Mafg, Rnf169, Myorg, Arpp19, Foxo1,
Ier2, Mcm10, Tsr1, Il6r, Mtss1, Wasl, Gpsm2, Irf2bp2, Por, Mest, Epha3, Tfap4, Hyls1, Cryl1, Ube2b, Elovl6, Enc1, Hnf1b, Rapgef5, Alg2, Rapgef4, Nr1h4, Cebpb, Nr1i3, Card10,
Pkdcc, Ugt2b, Txnrd1, Kcnh1, Fkbp5, Slc25a37, Akr7a3, Sgk1, Slc2a5, Gdf15, Nampt, Insig2, Slc6a6, Hes1, Sh3bp5, Tsku, Col5a2, Pde4b, Gclc, Lss, Fbxo30, Nab2, Pklr, Baiap2l1, Ppp1r14a,
Klf10, S1pr1, Crb3, Klf13, Dguok, Spring1, Mid1ip1, Ppara, Junb, Hspa1a, Wsb1, Cry1, N4bp2l1, Cyfip2, Pim3, Sash1, Fgf21, Shb, Htatip2, Klf11, Tnfrsf11b, Egr1, Acly, Ablim3, Retreg1,
Rnf144b, Pla2g12a, Nmnat3, Gadd45b, RGD1559600, Gar1, Tent5c, Spink1, Nqo1, Scnn1a, Gbp7, Lpin2, Rab30, Slc25a33, Ppcs, Slc25a25, Ugdh, Acer2, Zfp518b, Spice1, Alas1, Mt2, Atg10, Siglecf, Nrep,
Pdxp, Ramac, Oaf
